Organism: Homo sapiens
Source: Harmonizome dataset NIBR DRUG-seq U2OS MoA Box Gene Expression Profiles
Set type: drug perturbation
Association: gene-drug perturbation associations by differential expression of gene following drug perturbation
Measurement: gene expression by RNA-seq

Increased expression (769):
GPX1, ISG15, CDPF1, TREM2, SELENOM, S100A6, PHLDA2, TP53I3, FDXR, TIMP1, GSTP1, LHX3, FRG2, TM4SF1, LCE1C, TMSB10, POLR2L, ELOB, ATP6V0B, GDF15, RPLP1, S100A13, PHPT1, GAST, SERF2,
CD63, RPS19, SERTAD1, GPNMB, INSL4, SCAND1, CRYAB, SEC14L2, CIB1, MIMS2, LAMTOR4, UBA52, NNMT, C5orf46, CYP4F3, EI24, RPLP2, NECTIN4, ROMO1, RNASEH2C, UBB, ATOX1, SSR4, PSME2, FAU,
PGF, NENF, ZNF593, ATP5IF1, IER3, LCE1B, HBA2, CNFN, COX6A1, NDUFB9, PTTG1, TSTD1, IFI27L2, CD59, NDUFA13, HLA-E, MAFF, RHBDD2, CCN2, BAX, DPM3, BEX2, TSPYL2, RPS27L, KRTAP13-2,
MDK, LRATD1, RPP21, FST, NPPC, HLA-A, MAGED2, PRDX5, C1orf122, LCE1E, FKBP2, RNASE7, EGFL7, MUC12, PHLDA3, FOSB, SLC25A21, AEN, DISP3, SUGCT, SPHK1, IFI30, PLK3, S100A10, LGALS3,
CIAO2B, TXNDC17, UQCRQ, TMBIM6, PIDD1, YPEL3, SMIM29, HLA-B, KLC3, ARL14, C19orf33, NDUFA2, SLC6A8, RPS21, COX5B, BBC3, DLL4, BLVRB, TRIP6, LGALS7B, NINJ1, TMEM134, GALR2, RNF114, NDUFA3,
AVPI1, PRDX1, COX14, SCO2, IFITM3, MYL12A, TP53RK, SACK1H, NDUFB2, CYP4F2, RPS24, CCL26, YBX3, ATF3, BOLA2B, DENND10, HBA1, NME1, NKX2-5, TMEM205, SLC48A1, AKAP8L, CST3, TUSC2, UFM1,
CNPY2, AGTRAP, LY6K, POP7, MARVELD1, PAGE2B, S100A9, PSMB8, PCSK1N, NGFR, SPANXB1, LAMTOR5, PPY, IFIT3, UPF3A, PEX39, FAM185A, GRN, IER5, ZNHIT2, UBL5, GPX3, RTL5, UNC119, BLCAP,
TRIAP1, P4HTM, TMEM158, MAFK, CYGB, TENT5C, CHCHD7, CKB, CDKN1C, DGAT1, AUP1, NDUFV3, HLA-C, KCNF1, PPP1R15A, MXD4, TNFRSF14, SF3B5, RPL10L, RABAC1, DYNLL2, DCXR, RPP25L, PROCR, PCDH7,
SLC52A1, POP5, HAP1, RNASEH2A, TRAF4, HES6, MRPL49, NOP10, FLYWCH1, PMAIP1, NTPCR, PLEKHB2, C11orf96, GABARAPL1, FAM89B, EEF1AKMT4, MIB2, STARD10, MRPL41, SAT2, ATP5F1E, CCS, NR4A1, DUSP14, NUDT8,
SPANXA1, UROD, ZNRD2, ISCU, LRP10, EMC6, TPRN, RPL37, TP53INP1, RPL36, GM2A, FXYD2, ETNK2, S100A11, DHRS3, COXFA4, BTG2, SPPL2A, TLNRD1, INKA2, TMEM52, GPX4, PTPRK, RAD51C, GSTT2,
RPS15, HEXIM1, COQ8A, YIPF3, SCN3B, SCAF1, RNF181, TSLIG3C, ZDHHC4, GPR87, GRHPR, LSR, PADI4, COMMD5, B2M, UBALD2, NDUFB4, IMP4, LHX5, NOSIP, CKS2, CFLAR, GRHL3, CITED2, PSMB4,
SULF2, GPR3, TSC22D1, PHACTR3, TRIML2, CEBPA, TMED3, UBE2A, OXLD1, YIF1A, SDC1, LRRC8A, PTRH2, SLC52A2, C11orf24, CD55, COX7A2, TPM2, SLC38A1, ORMDL2, IER5L, ADRM1, NEFL, PLIN2, LY6E,
PRKAB1, UPP1, CMBL, SYPL1, PRDX4, OST4, APOBEC3C, SOD1, C1orf50, NDN, PSMD4, LAGE3, RPL35, APLP1, ISG20, LRRC38, EN2, HACD1, GAL3ST4, COX6B1, RPL38, SOD2, GABARAPL2, KRTAP3-1, NDUFS5,
CYSRT1, PLK2, CRLF1, ZMAT3, DHRS7, EMC3, MCL1, SAP18, COPRS, MRPL51, ZNF707, NDST2, OVCA2, CTSE, ARID5A, ZDHHC24, SYTL1, BSG, UQCR11, POMGNT1, TRAPPC4, TMEM147, RAPGEF3, NFKBIE, FAM53C,
SGK1, MSX1, AREG, PCF11, HBEGF, RPL19, RSRP1, TRAPPC6A, SLC16A10, TTC9B, NXF1, GAA, BRD2, SLC22A17, BTG1, ECH1, BIRC2, CDK2AP2, MYL12B, KRT15, KTI12, ADAMTS17, F2R, TNFSF15, EMILIN2,
SHISA4, MCRIP1, REXO2, USH1C, KCNJ8, CCDC51, RPL15, BBS7, IGFBP6, NR4A3, IL11, PRDX2, CRISPLD2, EXOSC4, DSEL, ZNF749, KISS1, SYCE1L, PNPLA2, SLAMF9, MOGAT1, CTSV, INKA1, NSG1, SIGIRR,
CYP2S1, CBX4, SAC3D1, GNG11, PRR9, MRPL36, ERV3-1, ARC, CES2, HYAL2, FSTL4, TRIM49B, TRIM21, CSF1, TAF13, RFNG, MIDN, LTBR, EGFLAM, CCL3L1, RBM38, C1S, VMA21, FKBPL, NCAPG,
TYRO3, RGS2, NUPR1, SLC25A45, GFER, KCNC4, SQSTM1, KLHL24, WDR45, ARL8A, NDUFC2, OLIG1, ADRB2, CCND2, GADD45GIP1, CLDN1, MKNK2, TMEM167B, ADM, ORAI3, RGS3, B3GAT3, ZNF622, COA4, PLLP,
SEMA3B, CMTM6, NFKBIZ, TSPAN11, AMHR2, S100A2, CSKMT, MZT2A, KRT17, REEP5, FAM120C, STOM, SIPA1L3, WFDC2, RPL29, COMTD1, ANG, RRAGB, PAGE2, SLC12A4, POLR1D, ENDOG, KANK3, LOC102724023, NPRL2,
ZNF684, DRAXIN, LAMTOR2, EID2B, UFSP1, SLC3A2, MSX2, CDIP1, MDM2, C12orf76, SP6, TMED1, OAZ2, GAMT, TNS4, LRATD2, HS3ST6, VPS37D, EFNB1, C4B, MDP1, RPS11, MAFA, NDUFA6, RAET1G,
COQ10A, RFK, MRPS17, GSTM3, TUBB2A, PTRH1, ZP4, FAHD2B, DUSP3, SLC25A15, IER2, ETV4, DNAAF2, NTRK1, PTGES, DYRK3, ACOT1, GGCX, ELOA, TSPAN17, KRTCAP2, C14orf119, GRIN2C, SLC25A4, TFPT,
FXYD5, POLR2F, TMEM208, CA8, RND1, CCND1, EXOC7, DUSP12, TMCC2, PLCXD2, HOXC13, PPP1R3F, IRAK2, TMEM171, CREB3L4, BLOC1S4, TLCD1, KRTAP11-1, PRICKLE1, COLEC11, KIFC3, CD3D, IRF3, CDIPT, GLRX,
CEBPZOS, SERPINB1, RPL36AL, CYTL1, TENT5A, TAGLN3, MTSS1, CFAP157, TLR4, HSPB2, RPL27A, METTL27, DUSP7, DBI, SELENOW, RPS10, HMOX1, RPS13, RRM2B, RBBP6, F8A1, BEX4, TMBIM1, COLEC12, AKR1A1,
SPANXD, TRIM9, IFI6, SPAG4, OSER1, TMA7, GPRC5C, F12, ATP6V1F, NME2, CEP89, TRIB1, ANKRD29, IP6K2, DEPP1, ATP5PD, FOSL1, EIF5A2, TNFRSF10B, FBXO33, ABHD14A, ANKRA2, NOAZFP, PAQR3, TESK1,
TSPAN10, PCNA, SH3BGRL3, NATD1, SIKE1, ZNF322, SNX21, DRC9, SLC16A3, ZNF614, RBM8A, LIN37, PRADC1, TIMM8A, ANXA4, C1orf56, MTRF1L, ZNF667, LRWD1, DDTL, SDSL, ARL4D, LRFN4, IGFBP7, ERO1B,
ERN1, GASK1B, HSPB8, UTP14A, POMZP3, TFIP11, FBXO32, OCEL1, PELI3, FOXA2, WIPF1, CRIP2, SIRT4, GREB1, UQCRFS1, MFGE8, MED29, PPIB, HELZ2, ENY2, CXCL3, MLEC, CCDC142, SOWAHC, CCDC85B,
F8A2, SPCS1, HERC4, RSL24D1, FDX2, ORAI1, NDUFB11, ATP5MG, BBS12, GNG2, PELO, CREG1, PDE6G, ZNF433, CGB2, STMN4, COG3, POLD4, PHLDB3, SERINC3, PRAF2, ZNF442, TACR1, NPFFR1, SLC30A3,
PERP, NAT16, PIM3, NIPAL1, PITPNM1, BIK, CSTA, RPL39, PLTP, TNFAIP3, ALKBH7, ITPKC, TMEM179B, DOK4, ZNF655, PITHD1, BEX5, FUCA1, MEAK7, TRIM35, INPP5D, NME1-NME2, DGAT2, VAMP5, ITIH5,
BLOC1S2, UBE2Q1, PYURF, MRNIP, MRPS16, BAMBI, HTR1D, CSNK1E, BOD1L1, UCN, EPHB3, SLC61A1, ALDOC, MTURN, CA2, DYNLT3, RABEPK, SHC1, SNRPD2, SGCB, RPS29, MUC3B, TSPAN1, MPND, ALOX5,
ADIRF, NOP16, MAP3K13, CCDC184, MLF2, FZD1, DHDH, YIF1B, RNF19B, ATXN7L3, RND3, XAGE1A, PPT2, TWNK, ZFP90, STK17A, THSD1, TNFAIP8L2-SCNM1, AKIRIN1, WWOX, SEC14L3, FAAP24, ROM1, PRR20G, MAP1LC3B,
LRCOL1, VMP1, TRIM22, IER3IP1, ACYP2, SELENOH, LENG1, PORCN, KCTD12, EFNA1, HINT1, CD40, NDUFC1, CSRNP2, TMEM115, FRMD8, ZNF296, ALDH3A1, SPNS1

Decreased expression (1265):
DHRS2, RRM2, DTYMK, GNB1, NF2, EIF4EBP1, TPM1, BABAM2, MYBL2, RBM3, CENPM, MCM3, MELK, TBCD, XRCC6, TUBA1B, HNRNPD, MYH9, CMSS1, CLPTM1L, RPL22L1, ANXA2, PDXK, TBC1D22A, CCNY,
ENO1, SNRPA, EIF3C, MAP4, FRMD5, KPNB1, KRT75, TGM2, SERPINH1, MPRIP, HDLBP, DNMT1, TMSB4X, CCT3, RALY, EIF3L, TUBB, ILF3, CAVIN1, RBFOX2, NSD2, PYCR1, RPL3, PCBP2, PFKP,
RHOA, SND1, SLC12A7, PARD3, HDGF, CDC45, CDK4, CSDE1, GLI2, CHD4, IMPA2, MAP1B, SLC25A6, COTL1, MTHFD1, KTN1, TCF25, HSP90AB1, TRAP1, NPM1, CAPN2, TUBA3C, TRIM16, TKT, EVL,
GNB1L, SIPA1L1, EDARADD, EIF3H, MAP2K2, CENPX, PHGDH, CHLSN, PCLAF, BOP1, POLR2E, POTEF, UBE2I, LRRC20, FDFT1, SNRPB, SNX17, HNRNPA1, PTPRF, HNRNPA2B1, AP1M2, MCM7, EWSR1, ACOT7, TAFA5,
XRCC5, ERI3, AKT3, ACTN4, MAP3K20, PHF19, MAPKAP1, DNPEP, TPX2, SEPTIN9, NUCKS1, CTSC, ANXA11, BIRC5, YWHAE, POLD1, PACSIN2, PFN1, TRIO, VIM, CTNNA1, PPP6R3, DAZAP1, CDC42BPA, MTHFD1L,
ESYT1, SMG9, ANP32B, SCD, ARFRP1, ACTG1, PPM1G, EPHB2, MCM5, TRAPPC9, STMN1, PLOD1, NME4, SSBP3, INTS11, RNF216, COMMD7, NAP1L1, TXN2, RANGAP1, FAF1, CSE1L, PSMD1, SFPQ, ELAVL1,
WDR76, DBNL, TFDP1, CLIC4, MCRS1, ASXL1, LIMS1, PXDN, RANBP1, EEF1A1, SMCO4, TXNRD1, CALB2, PEPD, TRPC4AP, RPS3, FADS2, TBC1D1, MSRA, PKIG, DNAJC1, DHX9, UHRF1, FLNB, TK1,
DHCR7, DTD1, FASN, HNRNPM, ANKRD11, PFDN1, LAS1L, CCT7, DCBLD2, PTMA, EIF2S3, HDGFL2, SUN2, FANCA, MRPL48, XPO6, RABL6, EZR, SLC7A11, SLC25A10, PHB2, RTCB, SMARCA4, SKA2, PIEZO1,
UBE2L3, SHMT2, CKAP5, WDR4, SIVA1, TACC3, LMBR1, MCM6, NCOR2, CHCHD5, ACBD6, PABPC4, SREBF1, PTPRM, GTF3C1, CDKN3, SPIDR, PXMP2, AHCY, INPP5A, AURKB, ACO2, EIF3B, TOP2A, CDCA4,
ANXA6, ADD1, YBX1, MICAL2, CHCHD6, CCDC85C, PLEKHG3, LMNB2, CAPZB, CNN3, SPATS2, CALR, SSRP1, ANXA10, ABHD12, ACTN1, GMDS, LHPP, MTHFD2, KRT80, DAG1, POLR3K, ARPC1A, SMAP1, TAC4,
USP5, CDK14, CYFIP1, RPL5, HERC2, MICU1, TLK2, FKBP9, RPN1, SAE1, GINS2, FARP1, EEFSEC, POLE, EXT1, PARVB, RBM14-RBM4, LASP1, SH3RF3, UBAC2, NRDC, INTS1, HAPLN1, MAPKAPK2, SRSF3,
UBAP2, PSMC3, TRIM44, PPP1R14B, USP39, SUPT16H, PMEPA1, MRPL12, PRPF19, MAPK1, SH3GL1, NEK6, ANP32A, WDR18, ZFAND3, LSM4, PKM, GPC1, SERBP1, GTF2IRD1, ATF6, PDZD2, CENPF, RUVBL1, ASAP1,
KIF4A, HDAC1, HAUS4, PSPC1, VAC14, RFX2, RTF2, PRKDC, ID1, PI4KA, CLTC, RPL10A, FANCD2, CDH4, WASF2, NONO, CDC123, MARK3, NCAPD2, VPS53, CCNI, KIF18B, SLC25A26, APBB2, SAFB,
SCMH1, GAS6, FKBP4, ENAH, GNAI2, BRD4, C1orf198, EEF2, EDN2, ARF5, GSTZ1, EFTUD2, TANC2, UQCC2, GET4, E2F2, DNAJC11, SRSF9, COMMD4, ATF4, TFRC, NDRG3, ATP5PB, ZNF609, ANAPC15,
PEF1, SEC11A, SH3KBP1, MTOR, FSTL1, TPST2, MRPL14, MCMBP, DHCR24, HADH, SDK1, COA1, SEMA4D, TCF7L1, PPP6R2, OLA1, CDKAL1, LONP1, CTDSPL, SLC38A10, INTS4, SMCHD1, PTBP1, HACD3, ERBIN,
RASA4B, POC1A, PPP2R1A, PRKAR2A, KHDRBS1, NOP53, EP400, HUWE1, KIF2C, PTOV1, PGK1, SREBF2, CARM1, XPO1, HAUS8, PARVA, HNRNPDL, DNAAF5, ZCCHC17, DYSF, CHKA, CTIF, EPB41L2, POLA2, NDC1,
RPS15A, ATAD3B, RAP1GDS1, THOP1, CTBP1, CS, TRPM2, TRAIP, PRKCA, RACK1, DNM1L, PKMYT1, UBL4A, HNRNPUL1, EIF5AL1, TEDC2, SRMS, TRRAP, CKAP2L, USP7, AKT2, DPYSL3, MMP24, SPATC1L, GDI2,
RAB7A, SMC5, COPS3, SMARCB1, ARPC4-TTLL3, TPI1, PEMT, USP34, TBC1D5, DNAJC9, CORO7-PAM16, NOC2L, YEATS2, PPP4C, YWHAQ, PPP1R7, TRAF3, DNAJC8, MAP4K4, ACSL3, CRTAP, CAPNS1, NDUFA10, UBE2D2, HNRNPU,
TGFB2, ANTKMT, MRPS27, FEN1, MYO1E, DNAJC5, MBOAT2, TSEN15, CCBE1, CLSTN1, ARF1, PDLIM1, LDHB, CAPN15, XRN2, LPIN1, SUMO2, HMGCS1, EDIL3, LCMT1, BMP4, GPC6, BOK, MAP2K5, AK1,
SF3B3, SPTLC2, KCNN4, MRPS34, TCOF1, PPME1, PRR11, RAPGEF1, HAUS7, ERH, COPZ1, DHX15, WASHC5, ST3GAL2, NT5DC2, JARID2, LOXL2, JPT2, ANO2, CNN2, INF2, UCP2, DDX39A, UBE4B, RAD23B,
HSPA8, IPO9, WWC2, DUT, ELOVL5, PRPF8, PSMB7, EIF6, GALNT2, NPRL3, ACO1, KIF1B, HMGA1, CFDP1, SSU72, HINT3, DDB1, CCNB2, PLK1, SNRNP200, THOC6, R3HDM1, CD151, RPL34, FOXM1,
RXRA, IPO5, SHB, DBN1, LDLRAD4, HNRNPH3, TPGS2, CPNE1, ZMPSTE24, NT5C2, APOBEC3B, MGLL, MT2A, BUB1B, TCF19, PMF1-BGLAP, PDAP1, GRB2, TLN1, LFNG, PDIA6, DEK, NUBP2, PSMD14, AP2B1,
PDLIM2, CKAP4, PAQR4, TENM3, MUSK, JTB, RBBP7, PALLD, DDX11, CPA4, SLC7A5, CUX1, QSER1, KIF20B, TOMM40, NANOS3, EEF1A2, TSPAN5, RNF213, BLMH, PKIB, CHRAC1, MAGED1, GNA12, AK5,
COL4A2, COL1A1, CDC6, SERPINB6, PARP1, PPP2R5E, MLH1, RUNX1, SMIM44, UBE2H, SLC2A1, HSPD1, ACOD1, POLR1A, JDP2, TIMM44, EHD4, BMS1, KANK2, UBAC1, THY1, RBM19, IMPDH1, AACS, AP2A2,
GPT2, SETD2, TUBGCP3, GSK3B, TRIP12, FHL2, PLCXD1, RHOBTB3, CYB5A, KIAA0232, SNX24, VPS72, NFIB, RFC2, BRCA1, NAT10, MYO19, JADE1, RPS9, IQSEC1, P4HB, RANBP3, NCK2, RTEL1, PNPLA6,
CBX5, FNDC3B, PRRC2B, NT5C, IPO11, NARS2, NOL10, PLPP4, CDC20, TANK, SH3BP5, FAM20C, NRM, TMEM80, LMCD1, PITPNB, PSMD3, PTGES2, SLC19A1, LPP, NEDD8, PPP1CA, DENND5A, EPB41L3, MAGEA1,
PDIA4, MAF1, KLC1, FOXK2, SRGAP2, SCFD2, DTNB, SIN3A, SLC9D1, FBL, HSPBP1, SPTBN1, MCM4, AP2S1, RPL11, ACTR3, NCOR1, LIMK2, SSNA1, BAZ1B, CCDC167, WNT11, LINC02762, HNRNPR, RAD51,
KLHDC4, CTDSPL2, C1orf21, WDR70, MROH1, MPST, TMEM97, CCNF, SPATS2L, GPC4, RAI14, STUB1, BCAT1, CCM2, ILF2, VCP, DKC1, ARHGEF7, PSRC1, IMMT, ANXA5, MED27, FLOT1, NTM, HNRNPC,
TPD52, ATAD2, GPHN, NPLOC4, SF1, DYNC1I2, ZMIZ1, CTCF, FUS, CFH, LSM7, PCLO, TIAM2, GIPC1, CENPO, STRA6, CLUH, SPECC1L, NUP62, ECHS1, RBPJ, TPT1, ATP5MC2, PAICS, USP9X,
TTF2, RBMS3, CAMTA1, RAB8A, TEDC1, FRYL, ITSN1, CNDP2, ANAPC16, RFC5, HSD17B10, PCNX1, UBE2R2, CLOCK, EIF4B, E2F1, PSAT1, NSUN2, UTP20, GNPDA1, CENPP, ARIH2, CD9, HADHA, DOCK2,
CARHSP1, HDAC8, ETFA, COLGALT1, PPP3CB, GSR, STYXL1, RAN, KIF5B, CDC42, PWWP3A, SET, SRSF7, DLGAP4, PMM1, GBE1, OSBPL10, CCNB1IP1, MASTL, CDK6, AATF, ERC1, FTO, PFAS, COBL,
CAP1, KRT18, DUS2, FANCI, ZSWIM7, RCN1, LMNB1, GATB, TCF12, UXT, SLC29A2, JADE3, RAB1B, QKI, EIF4H, PRIM1, LRPPRC, CBX1, BMPR2, MPV17, CBX2, RBM10, CLTA, USP22, MVK,
DENND1A, WWC1, LSM14A, ARL3, DYNC1H1, GLS2, CNPY3, ID3, BBX, RSRC1, RBL1, IDH3B, SPARC, SLC6A4, LRRC37B, ABLIM1, CASKIN1, AP3D1, SEPTIN11, DNAJB6, SUV39H1, FASTKD5, QPRT, PDS5A, HECTD4,
CRMP1, KPNA6, ERG28, CDT1, SLX1B, RASSF8, TRIR, GLI3, EZH2, MOGS, ALDH9A1, HSD17B4, EEF1D, CEP55, GSTM4, NDE1, RAB2A, SARS2, PFKM, INTS7, CSK, CREB3L1, NDUFV1, INPP4B, NCBP1,
TMEM109, MKI67, RPS6KA3, STRBP, TNNC1, SLC25A23, PTCD3, CD81, PHKB, ACAD9, CAV1, TBL1XR1, ALG14, HMMR, HSF1, IGF2BP2, MRRF, AXIN1, UBTF, MOB2, DYNLT1, NR3C1, KIFC2, ATAD3A, UPF2,
SPPL3, TUBGCP2, TXNDC5, KDM4B, STXBP6, ATG7, TPM4, CMTM8, NRBP1, ITFG2, MAEA, VOPP1, CIRBP, PLCE1, DBF4B, AP1M1, SIK3, PIGU, RAD23A, RNF144A, NUP37, TAGLN2, TUBB2B, APEX1, ZFHX4,
COL16A1, PES1, PTPRA, RNASE12, WDR1, MED16, SNAPC4, TMEM245, NOL12, RAB31, PSMF1, DHDDS, DDX56, VDAC2, AFG3L2, CLASP2, TMEM131L, URGCP-MRPS24, TAGLN, GNB5, CHAF1A, KCMF1, SNRPG, ANO10, SLC39A10,
TUBA1A, TENM2, HSP90AA1, MAN2A1, EIF2S1, G3BP1, UBE2E3, RAI1, DCTN2, NCAPH2, LETM1, NUDC, TTLL10, CDK5RAP2, E2F4, DDX17, MMP16, KIF22, SRP72, RHOT1, AHCYL1, C12orf75, NCAM1, CAMK1D, CRLF3,
MICAL3, STAU2, KCNJ3, DIAPH1, SEC13, HNRNPAB, CNOT1, CCNE1, TYMS, USP14, CREBBP, PSMD8, CDCA8, SH3PXD2A, MORF4L1, ARMC6, AKR1B1, RCC1, RALGAPA2, DLGAP5, RNASE1, MRPL11, TJP1, RTN4, STK24,
TNPO2, TREH, MLLT10, SCX, MED24, SYTL2, ACLY, PAPOLA, MSMO1, NUDT3, STARD8, DCBLD1, MC1R, JUND, LETMD1, MICOS10, NUP133, GFM2, ITGBL1, CACNA1H, MGAT5, SNRPN, EXOC6B, UBE2F, ARHGAP35,
TBL1X, ZSCAN5A, AP2A1, CANX, ARHGEF10L, NDUFAF2, ANAPC7, SEL1L3, NIN, UBE2K, HNRNPA3, CTBP2, CPA5, SLC25A5, DPP3, PHF8, FCSK, NUDT13, STK11IP, WNT5B, TRABD2B, ATRX, STIP1, LUC7L, PCNX2,
BAIAP2L1, EXOSC2, MRPL30, COG4, DELE1, LARP1, SHOC1, CTNNAL1, CHAC1, HSPA5, POLR2J, KIRREL3, PPFIA1, NCLN, CDC25C, FARS2, HCFC1, RPL14, VPS13B, CALN1, PPARA, CHMP4B, GOPC, AP1B1, HSPB1,
SYTL3, GANAB, SPIRE2, KAT5, EIF3I, SRPK1, LAMA5, LYRM4, RPL18, NFYC, PRPSAP1, PRPF31, WDR59, MLST8, RSU1, CLNS1A, CXCL14, RECQL4, PTGES3, ASPH, MTDH, GATAD2B, PPP2R2C, GOT2, LDHA,
DCTPP1, ADIPOR2, PRELID1, PRC1, NFKBIA, GLO1, NISCH, QTGAL, NAE1, PACS1, ABCC4, MTA3, TPGS1, GMPS, STAU1, KIF23, PPRC1, RBBP8, PPIE, INTS9, UCK2, MICALL1, DOCK5, PUF60, RNF4,
ANKRD2, TXNRD2, MYO1D, DDX46, NUDCD1, WNK1, RNASEH2B, GALNT10, ECSIT, HJURP, SEPHS1, FZR1, WDR62, IPO7, PPP2R2A, ARPC1B, LOC112694756, PGM1, SLC35F2, LRRC59, TSC2, CREB1, SLCO3A1, TNRC18, CTNND1,
AXL, TIMM13, HDHD5, RAD9A, SMIM7, LOXL4, YY1, VPS51, SEPTIN7, DCHS2, SNX6, NDUFAF8, SPCS2, DHX16, CENPH, BCAT2, ROCK2, MMAB, RCC1L, MGMT, SORT1, NCOA1, PFN2, HMBS, PLP2,
CCT5, RPS7, FANCG, BRD9, RRP7A, LRP12, PPP4R1, SH3D19, PDCD6IP, FOXN3, VKORC1L1, ABCF2, SPG21, RAD54L2, ARHGEF25, CUL4B, TPST1, LOXL1, KIRREL1, GCN1, RBM6, MATR3, RPL26L1, HIVEP2, PREX1,
AMPH, FES, TAOK1, CLIP4, IFRD2, ANAPC5, MAGT1, PRKD1, ETF1, LSM6, SLC43A3, FAM171A1, LDLR, RANBP17, FGF21, GABRB3, APBA2, CYTH3, SAMM50, NDUFS2, SSBP2, BANF1, SSC4D, ITGB5, NDUFA9,
PCBD1, TCF7L2, RNF187, TMEM14B, MCM3AP, PKN1, RPL6, STEAP3, EIF1, TMEM201, FDPS, DNAJC7, DNM2, SRSF1, MRPS7, SPAG5, MCU, SLC39A11, BUD31, SRR, UTP18, PRKG1, GPAA1, PTRHD1, CPPED1,
ST13, SLC71A2, REPS1, TMEM18, SRSF2, APOLD1, ALDH18A1, C1GALT1, USP32, ADCY8, CLPB, DTX2, POMT1, PAPSS1, TSPAN31, ALPK2, ARHGAP10, MPHOSPH9, COPS4, SLC20A1, TRA2B, ACKR3, UBE2E2, RIC1, PCNT,
TLN2, EHMT1, CLTCL1, ARFGEF1, FNBP1, GLG1, NDUFS7, USP1, CNPY4, UBE3A, FAM168B, IWS1, NABP2, RAB11FIP3, SDHC

Gene list: BB-44-SX65_10uM
Dose=10uM, Dactinomycin, Transcription Inhibitors;DNA-Directed RNA Polymerase Inhibitors;RNA synthesis inhbitor targeting POLRMT, CDK9 (Novartis, 457193)
Link: https://pubchem.ncbi.nlm.nih.gov/compound/457193
